Organism: Homo sapiens
Source: Harmonizome dataset Tahoe Therapeutics Tahoe 100M Perturbation Atlas
Set type: drug perturbation
Association: gene-drug perturbation associations by differential expression of gene following drug perturbation
Measurement: gene expression by RNA-seq

Increased expression (100):
- MYH9 (myosin heavy chain 9)
- HSP90AB1 (heat shock protein 90 alpha family class B member 1)
- HNRNPA2B1 (heterogeneous nuclear ribonucleoprotein A2/B1)
- TOP2A (DNA topoisomerase II alpha)
- CEP250 (centrosomal protein 250)
- CENPF (centromere protein F)
- TRIO (trio Rho guanine nucleotide exchange factor)
- ITGB1 (integrin subunit beta 1)
- CRIM1 (cysteine rich transmembrane BMP regulator 1)
- HSP90AA1 (heat shock protein 90 alpha family class A member 1)
- TPI1 (triosephosphate isomerase 1)
- YAP1 (Yes1 associated transcriptional regulator)
- HNRNPU (heterogeneous nuclear ribonucleoprotein U)
- SET (SET nuclear proto-oncogene)
- HNRNPH1 (heterogeneous nuclear ribonucleoprotein H1)
- BIRC3 (baculoviral IAP repeat containing 3)
- PABPC1 (poly(A) binding protein cytoplasmic 1)
- SPTBN1 (spectrin beta, non-erythrocytic 1)
- HOOK2 (hook microtubule tethering protein 2)
- TPX2 (TPX2 microtubule nucleation factor)
- NCAPD2 (non-SMC condensin I complex subunit D2)
- NUMA1 (nuclear mitotic apparatus protein 1)
- KIAA1328 (KIAA1328)
- FMNL2 (formin like 2)
- CALM2 (calmodulin 2)
- MAPKAP1 (MAPK associated protein 1)
- RPS3 (ribosomal protein S3)
- PJA2 (praja ring finger ubiquitin ligase 2)
- NUP58 (nucleoporin 58)
- EIF1 (eukaryotic translation initiation factor 1)
- MSN (moesin)
- MKI67 (marker of proliferation Ki-67)
- TOP2B (DNA topoisomerase II beta)
- DYNC1H1 (dynein cytoplasmic 1 heavy chain 1)
- H1-4 (H1.4 linker histone, cluster member)
- LDHA (lactate dehydrogenase A)
- NIPBL (NIPBL cohesin loading factor)
- NAMPT (nicotinamide phosphoribosyltransferase)
- YWHAZ (tyrosine 3-monooxygenase/tryptophan 5-monooxygenase activation protein zeta)
- KIF5B (kinesin family member 5B)
- CTNNB1 (catenin beta 1)
- AHNAK (AHNAK nucleoprotein)
- HSPA8 (heat shock protein family A (Hsp70) member 8)
- HNRNPA1 (heterogeneous nuclear ribonucleoprotein A1)
- CANX (calnexin)
- ANKRD11 (ankyrin repeat domain 11)
- ECT2 (epithelial cell transforming 2)
- ANLN (anillin, actin binding protein)
- CPNE1 (copine 1)
- HSP90B1 (heat shock protein 90 beta family member 1)
- PALM2AKAP2 (PALM2 and AKAP2 fusion)
- UBR5 (ubiquitin protein ligase E3 component n-recognin 5)
- BIRC2 (baculoviral IAP repeat containing 2)
- MACF1 (microtubule actin crosslinking factor 1)
- SMAD3 (SMAD family member 3)
- RBM39 (RNA binding motif protein 39)
- PTMA (prothymosin alpha)
- FNDC3B (fibronectin type III domain containing 3B)
- CKAP5 (cytoskeleton associated protein 5)
- NAP1L1 (nucleosome assembly protein 1 like 1)
- SRRM2 (serine/arginine repetitive matrix 2)
- NSD2 (nuclear receptor binding SET domain protein 2)
- LRRFIP1 (LRR binding FLII interacting protein 1)
- HMGB2 (high mobility group box 2)
- WAC (WW domain containing adaptor with coiled-coil)
- HNRNPC (heterogeneous nuclear ribonucleoprotein C)
- YME1L1 (YME1 like 1 ATPase)
- APP (amyloid beta precursor protein)
- NPM1 (nucleophosmin 1)
- PPP6R3 (protein phosphatase 6 regulatory subunit 3)
- AKAP12 (A-kinase anchoring protein 12)
- HILPDA (hypoxia inducible lipid droplet associated)
- ANXA1 (annexin A1)
- PAPOLA (poly(A) polymerase alpha)
- NAV2 (neuron navigator 2)
- RPS17 (ribosomal protein S17)
- NCOR1 (nuclear receptor corepressor 1)
- KIF4A (kinesin family member 4A)
- EIF4A1 (eukaryotic translation initiation factor 4A1)
- FLNB (filamin B)
- ERO1A (endoplasmic reticulum oxidoreductase 1 alpha)
- ABL1 (ABL proto-oncogene 1, non-receptor tyrosine kinase)
- PAN3 (poly(A) specific ribonuclease subunit PAN3)
- TPM3 (tropomyosin 3)
- IGF2BP2 (insulin like growth factor 2 mRNA binding protein 2)
- ERRFI1 (ERBB receptor feedback inhibitor 1)
- RPL23 (ribosomal protein L23)
- RAD23B (RAD23 nucleotide excision repair protein B)
- KTN1 (kinectin 1)
- ARL6IP1 (ARL6 interacting reticulophagy regulator 1)
- KIF23 (kinesin family member 23)
- LRRFIP2 (LRR binding FLII interacting protein 2)
- SYNE2 (spectrin repeat containing nuclear envelope protein 2)
- RRBP1 (ribosome binding protein 1)
- FLNA (filamin A)
- CKAP2 (cytoskeleton associated protein 2)
- BUB1 (BUB1 mitotic checkpoint serine/threonine kinase)
- BASP1 (brain abundant membrane attached signal protein 1)
- NFAT5 (nuclear factor of activated T cells 5)
- PDIA6 (protein disulfide isomerase family A member 6)

Decreased expression (100):
GAPDH ZC3HAV1 FTH1 MAP1B FNIP1 REV3L DPYD IRAK2 TUBA1B AKAP9 BSG MCTP1 IGF2 PRKCA ZBTB20 UBE2K BICD1 DDX17 ARIH1 BAZ1A KLHL24 TIMP2 PRR16 GGNBP2 AVL9
SLC25A37 HIPK3 SRRM1 RIGI CEBPZ PARD3B USO1 ST3GAL3 CAMKMT PHLDA1 JMJD1C AEBP2 POLR2A MAGI3 RNF11 MYO1D SLC7A1 SPRY4 PODXL TMEM165 HMGA1 ZWILCH ATF7IP KMT2C TAGLN2
RABGAP1L PACS1 GOSR1 BMPR2 SMCHD1 RNASEH2A ASH1L FNDC3A SMCR8 FGD6 NT5C2 PDLIM7 CCPG1 CREBRF HMGA2 SLCO4A1 SIK2 RHOBTB3 MED26 CBL ROCK2 BIRC6 MAP2K5 LAMA5 SH3KBP1
MYADM SREBF2 MXD1 IQCJ-SCHIP1 MTERF4 ZMYND8 RALGAPA2 YEATS2 HLA-C PRH1 DENND5B PNRC1 OGDH ITGAV PTPRK ULK1 ERCC1 IARS1 EP400 FLCN ZSWIM6 MDM4 NALCN WASHC4 GTF2B

Gene set: Tolmetin_SW 1271
Tolmetin perturbation in SW 1271 cell line (Tahoe Therapeutics)
